Organism: Homo sapiens
Source: Enrichr library RNAseq Automatic GEO Signatures Human
Set type: genes differentially expressed between conditions of a GEO RNA-seq study

Up-regulated or higher (250):
TNFRSF12A, SESN2, SLC7A5, ODAD4, NR4A2, NXF1, KMT5C, HS6ST1, OPA3, ATAD3B, WDR47, JMY, ZFAND2A, LSMEM1, CCNL1, DUSP2, ZBTB10, KPNA2, ADAMTSL4, RARA, WNT4, CNIH2, SUPV3L1, ZNF367, SH2B3,
SMAD7, C16orf46, RAB36, DUS3L, TUBB4B, PPP1R15A, SLC5A6, B9D2, ISCA1, TNNT3, ENDOU, CH507-42P11.8, MPIG6B, ASTL, ABHD5, ADGRD2, POLR3E, DENND4A, KLF4, LMLN, ARHGAP33, CYP2T1P, CA5B, MTMR6, RASGRP2,
DNAJC27, TEDC1, P2RX5, CYSTM1, AF011889.5, PSTK, DDX21, SPATA33, RAB11FIP1, CCDC157, TMEM88, SERTAD1, NPHP4, KLF11, YPEL5, ZNF487, CAMKK1, PIGB, DUSP8, RP11-631M6.3, ZSCAN12P1, NFKBIA, POFUT2, NR4A1, SHF,
NIPAL4, JUN, PTP4A1, LRRC56, CASZ1, DNAH10, TUBA1A, IRF1, GPATCH2, TAFA2, ULBP2, GPR3, CORO7, TMEM67, NUMBL, AMIGO3, DUSP1, USP36, TPCN2, LETM2, TNFAIP3, RGCC, RRP12, DUSP4, FOSB,
ERVK3-1, NEK11, CCDC184, ZNF331, TCP11L2, ARID5A, MCEMP1, DNAJB13, MVK, CRIP1, SRSF12, NR4A3, IFRD1, L1CAM, ABCB8, FER1L4, SPMIP7, IL1RAP, PAK6, JUND, RNF39, ARRDC3, CEP19, CSPG4P12, ENDOV,
RNF103, KLF6, MUC1, WHR1, SPATA2L, KNL1, DNAH10OS, SCUBE3, PRDX3P1, FAM161B, ZNF10, CENPF, LRRFIP1, ATXN7L2, JOSD1, NDRG1, FKRP, RNF215, HTR5BP, LRTM3, BORCS5, LDLRAD4, SPAG4, C9orf72, CTU2,
TAGAP, DUSP10, MOK, CENPBD2P, KLF2, ANKRD54, GPR132, KIF18A, GUK1, CCDC85C, TSC22D3, PER1, HSD11B2, GTPBP1, TAMALIN, ODC1, RP11-15B24.5, AL928654.7, ELL2, BRCC3P1, MXD4, UAP1, KLF10, FOS, C1orf52,
ZFP36, HIC2, ETF1P2, RASGEF1B, DOP1B, KIF9, RP11-16E23.4, DZANK1, RHOB, TP53INP2, ILKAP, WARS2, ZSWIM6, ZDHHC23, WHAMM, PLXNA3, ADAM8, CDKN1A, UBE2Q2P1, CREM, LZTFL1, RPS6KA5, CABP4, ADNP2, CIMAP1C,
CYP27B1, JUNB, RIBC1, RP11-73M18.11, EGR4, SLC16A3, MATCAP2, AHNAK, FBXW9, CCDC87, MIMS1, RP5-1187M17.10, FAM222A, BAIAP2L1, TOB1, SPA17, SKOR1, PPIL6, FAM177A1, LRRC23, FHDC1, MYADM, TAGLN2, ZNF165, DUSP5,
FOXJ1, CALM2P2, PIM3, INGX, P2RY8, NFKBID, RPGR, CYCS, KDM6B, CRIP2, CSRNP1, THBS3, CD55, BICDL1, CD69, TRNAU1AP, CFAP45, PTK6, RNF125, GOLGA6L4, TIPARP, ZDBF2, CSPG4P11, LMNA, CFAP210

Down-regulated or lower (250):
AARS1 AC005229.5 AC006445.6 AC009413.2 AC017079.3 AC068137.13 AC091654.7 AC099535.4 AC104076.2 AC108039.1 AC114755.4 ACTBP11 ACTG1P21 AF131215.1 AIFM1 AKR1A1 ALG3 AMOT ANP32BP3 ATP5F1BP1 ATP5MC2P1 ATP5PBP7 BATF BGN BRCA1
BTF3P7 CA11 CCL2 CDH2 COL1A1 COL1A2 COL3A1 COL5A2 COX5BP1 CTB-85P21.1 CTC-398G3.2 CTD-2061E19.1 CTSB CUEDC2 DAB2 DNASE2 DPAGT1 EEF1A1P10 EEF1A1P12 EEF1A1P15 EEF1A1P16 EEF1A1P17 EEF1A1P24 EEF1A1P27 EEF1A1P38
EEF1A1P5 EEF1A1P7 EEF1B2P2 EFEMP1 EHD3 EHMT2 EIF3EP1 EIF4A1P10 EIF4A1P6 EIF4BP6 EIF4BP7 EIF5P1 EXOSC5 FAM78A FBN1 FN1 FOXG1 FPR3 FTH1P2 GAB3 GAPDHP51 GAPDHP63 GAPDHP65 GAPT GBA1
GGCT GLB1 GM2A GPNMB GPX1P1 GTF2H4 H1-0 H4C13 HSD17B4 HSP90AA6P HSP90AB3P HSP90AB6P HSP90B2P HSPA8P14 IDH1 IGIP IRF2 KAT14 LA16C-3G11.7 LDAH LGALS8 LIPE LIX1L LOX LRP1
LXN MAF METTL13 MMP14 MMP9 MPP1 MT1P3 MTND5P10 NABP2 NACA3P NCAPD2 NCDN NCEH1 NFIA NFIB NFIX NIF3L1 NPM1P49 NPM1P52 NR2F2 NUCLEOLINP2 OAS1 OAS2 OGN OLFML2B
PDIA3P1 PFN1P11 PHB1 PIK3R2 PIN4P1 PIP4K2B PNKD POTEKP PPIAP22 PRIM1 PRR13P4 PRRX1 PTER PTMAP2 PTN RBFOX2 RGL1 RIGI RNASE1 RNASE6 RP1-146I3.1 RP1-182O16.1 RP11-109P14.8 RP11-147K6.2 RP11-204K16.1
RP11-214N15.5 RP11-215P8.1 RP11-296A18.5 RP11-305L7.5 RP11-307I14.2 RP11-334L9.1 RP11-343B5.1 RP11-347C18.1 RP11-356M20.1 RP11-369G6.2 RP11-388B24.4 RP11-389O22.4 RP11-39C10.1 RP11-440K22.1 RP11-481K9.4 RP11-512F24.1 RP11-51O6.1 RP11-52I18.1 RP11-538P18.1 RP11-543E8.2 RP11-641C17.1 RP11-759L5.2 RP11-824M15.3 RP11-829H16.2 RP11-85G20.2
RP11-92C4.4 RP3-406A7.1 RP3-432I18.1 RP3-467N11.2 RP3-486I3.4 RP3-497J21.1 RP3-507I15.1 RP4-803A2.1 RP5-837J1.1 RP6-29D12.3 RPL10L RPL10P1 RPL12P21 RPL17P20 RPL17P51 RPL18P13 RPL19P14 RPL21P13 RPL24P4 RPL29P24 RPL30P14 RPL34P33 RPL4P3 RPL4P4 RPL5P29
RPL7AP6 RPL7P11 RPL7P5 RPLP0P6 RPS15AP9 RPS17P2 RPS23P7 RPS4XP6 RPS6KA1 RPS8P3 RPSAP28 RPSAP31 RPSAP53 SCDP1 SDC2 SERPINH1 SH3BP1 SMC2 SMIM14 SPARC ST13P18 STT3A SUFU TALDO1 TBCAP1
TCEAL8 THYN1 TIPE2 TLR6 TMEM164 TMEM258 TMEM265 TRAC TRAJ42 TRAJ59 TRANK1 TRIM34 TRIM5 UBBP1 UBBP4 UBE2D3P2 UBE2NL UBE2T UGDH WLS ZMYM3 ZNF175 ZNF253 ZNF792 ZSWIM9

Gene set: Cll Mediated Mscs Contact GSE99724 1
Study: GSE99724
